helveticoside-3851
Homo sapiens, Harmonizome dataset CMAP Signatures of Differentially Expressed Genes for Small Molecules

Set type: small molecule perturbation
Association: gene-small molecule associations by differential expression of gene following small molecule perturbation
Measurement: gene expression by microarray

Increased expression (100):
- ADM (adrenomedullin)
- AFF4 (ALF transcription elongation factor 4)
- AMOTL2 (angiomotin like 2)
- ATF3 (activating transcription factor 3)
- AVPI1 (arginine vasopressin induced 1)
- BCL6 (BCL6 transcription repressor)
- BTG1 (BTG anti-proliferation factor 1)
- CCN1 (cellular communication network factor 1)
- CCN2 (cellular communication network factor 2)
- CCNT1 (cyclin T1)
- CCNT2 (cyclin T2)
- CGA (glycoprotein hormones, alpha polypeptide)
- CLDN1 (claudin 1)
- CLK1 (CDC like kinase 1)
- CLK4 (CDC like kinase 4)
- CNOT4 (CCR4-NOT transcription complex subunit 4)
- CYP1A1 (cytochrome P450 family 1 subfamily A member 1)
- CYP1B1 (cytochrome P450 family 1 subfamily B member 1)
- DAPK3 (death associated protein kinase 3)
- DLX2 (distal-less homeobox 2)
- DUSP1 (dual specificity phosphatase 1)
- DUSP4 (dual specificity phosphatase 4)
- EDN1 (endothelin 1)
- EDRF1 (erythroid differentiation regulatory factor 1)
- EED (embryonic ectoderm development)
- EFNA1 (ephrin A1)
- EFNB2 (ephrin B2)
- EGR1 (early growth response 1)
- EPHA2 (EPH receptor A2)
- EWSR1 (EWS RNA binding protein 1)
- FOS (Fos proto-oncogene, AP-1 transcription factor subunit)
- GEM (GTP binding protein overexpressed in skeletal muscle)
- GRB7 (growth factor receptor bound protein 7)
- HBP1 (HMG-box transcription factor 1)
- HCFC2 (host cell factor C2)
- HIC2 (HIC ZBTB transcriptional repressor 2)
- HOXC13 (homeobox C13)
- HSF2 (heat shock transcription factor 2)
- ID1 (inhibitor of DNA binding 1)
- ID2 (inhibitor of DNA binding 2)
- ID3 (inhibitor of DNA binding 3)
- IER2 (immediate early response 2)
- IL6 (interleukin 6)
- IP6K2 (inositol hexakisphosphate kinase 2)
- JUN (Jun proto-oncogene, AP-1 transcription factor subunit)
- JUNB (JunB proto-oncogene, AP-1 transcription factor subunit)
- KLF10 (KLF transcription factor 10)
- KLF5 (KLF transcription factor 5)
- KLF6 (KLF transcription factor 6)
- KLHL24 (kelch like family member 24)
- KMT2A (lysine methyltransferase 2A)
- LINS1 (lines homolog 1)
- MAFF (MAF bZIP transcription factor F)
- MAFG (MAF bZIP transcription factor G)
- MCL1 (MCL1 apoptosis regulator, BCL2 family member)
- MXD1 (MAX dimerization protein 1)
- NAB2 (NGFI-A binding protein 2)
- NEAT1 (nuclear paraspeckle assembly transcript 1)
- NFAT5 (nuclear factor of activated T cells 5)
- NR3C1 (nuclear receptor subfamily 3 group C member 1)
- NR4A1 (nuclear receptor subfamily 4 group A member 1)
- NR4A2 (nuclear receptor subfamily 4 group A member 2)
- NR4A3 (nuclear receptor subfamily 4 group A member 3)
- OVOL1 (ovo like transcriptional repressor 1)
- PCDH9 (protocadherin 9)
- PDP1 (pyruvate dehydrogenase phosphatase catalytic subunit 1)
- PPP1R15A (protein phosphatase 1 regulatory subunit 15A)
- PPP4R3A (protein phosphatase 4 regulatory subunit 3A)
- PSMB1 (proteasome 20S subunit beta 1)
- RARG (retinoic acid receptor gamma)
- RASSF1 (Ras association domain family member 1)
- RBM5 (RNA binding motif protein 5)
- RGS16 (regulator of G protein signaling 16)
- RXRB (retinoid X receptor beta)
- RYBP (RING1 and YY1 binding protein)
- SERTAD3 (SERTA domain containing 3)
- SGPP1 (sphingosine-1-phosphate phosphatase 1)
- SIK1 (salt inducible kinase 1)
- SKIL (SKI like proto-oncogene)
- SLC19A2 (solute carrier family 19 member 2)
- SRSF5 (serine and arginine rich splicing factor 5)
- STK17B (serine/threonine kinase 17b)
- STX3 (syntaxin 3)
- SWAP70 (switching B cell complex subunit SWAP70)
- TENT5A (terminal nucleotidyltransferase 5A)
- TNFRSF10B (TNF receptor superfamily member 10b)
- TOB2 (transducer of ERBB2, 2)
- TPP1 (tripeptidyl peptidase 1)
- TRA2A (transformer 2 alpha homolog)
- TRAF4 (TNF receptor associated factor 4)
- TXNIP (thioredoxin interacting protein)
- WAC (WW domain containing adaptor with coiled-coil)
- WASL (WASP like actin nucleation promoting factor)
- YTHDC1 (YTH N6-methyladenosine RNA binding protein C1)
- ZBTB43 (zinc finger and BTB domain containing 43)
- ZMYM2 (zinc finger MYM-type containing 2)
- ZNF324 (zinc finger protein 324)
- ZNF335 (zinc finger protein 335)
- ZNF654 (zinc finger protein 654)
- ZNF750 (zinc finger protein 750)

Decreased expression (99):
- TBCCD1 (TBCC domain containing 1)
- ANKRD46 (ankyrin repeat domain 46)
- CDKN2C (cyclin dependent kinase inhibitor 2C)
- FAM30A (family with sequence similarity 30 member A)
- TNFRSF21 (TNF receptor superfamily member 21)
- LOC730101 (uncharacterized LOC730101)
- SLC37A4 (solute carrier family 37 member 4)
- RHOBTB1 (Rho related BTB domain containing 1)
- STARD7 (StAR related lipid transfer domain containing 7)
- PSPH (phosphoserine phosphatase)
- PCF11 (PCF11 cleavage and polyadenylation factor subunit)
- STN1 (STN1 subunit of CST complex)
- DUS2 (dihydrouridine synthase 2)
- S100PBP (S100P binding protein)
- CSK (C-terminal Src kinase)
- CAMTA1 (calmodulin binding transcription activator 1)
- ASTN2 (astrotactin 2)
- ZFP30 (ZFP30 zinc finger protein)
- SOWAHC (sosondowah ankyrin repeat domain family member C)
- ZNF248 (zinc finger protein 248)
- SLC25A28 (solute carrier family 25 member 28)
- NUDT6 (nudix hydrolase 6)
- ZC3H4 (zinc finger CCCH-type containing 4)
- ZIC1 (Zic family zinc finger 1)
- GTF2E1 (general transcription factor IIE subunit 1)
- MXD3 (MAX dimerization protein 3)
- ASB13 (ankyrin repeat and SOCS box containing 13)
- EIF2B3 (eukaryotic translation initiation factor 2B subunit gamma)
- DNAAF2 (dynein axonemal assembly factor 2)
- FMO4 (flavin containing dimethylaniline monoxygenase 4)
- SLC33A1 (solute carrier family 33 member 1)
- PRR3 (proline rich 3)
- MKS1 (MKS transition zone complex subunit 1)
- PALB2 (partner and localizer of BRCA2)
- EEF2KMT (eukaryotic elongation factor 2 lysine methyltransferase)
- SMUG1 (single-strand-selective monofunctional uracil-DNA glycosylase 1)
- CBR3 (carbonyl reductase 3)
- ZNF302 (zinc finger protein 302)
- TUBA3C (tubulin alpha 3c)
- FAM86B1 (family with sequence similarity 86 member B1 (gene/pseudogene))
- PEX12 (peroxisomal biogenesis factor 12)
- ASPSCR1 (ASPSCR1 tether for SLC2A4, UBX domain containing)
- ZNF23 (zinc finger protein 23)
- ZNF623 (zinc finger protein 623)
- MTA2 (metastasis associated 1 family member 2)
- TMA16 (translation machinery associated 16 homolog)
- GEMIN6 (gem nuclear organelle associated protein 6)
- XBP1 (X-box binding protein 1)
- PER3 (period circadian regulator 3)
- IDH1 (isocitrate dehydrogenase (NADP(+)) 1)
- PAGR1 (PAXIP1 associated glutamate rich protein 1)
- INCENP (inner centromere protein)
- MORC2 (MORC family CW-type zinc finger 2)
- CCDC15 (coiled-coil domain containing 15)
- PAAF1 (proteasomal ATPase associated factor 1)
- SCO2 (synthesis of cytochrome C oxidase 2)
- PUS7L (pseudouridine synthase 7 like)
- RRS1 (regulator of ribosome synthesis 1)
- ZBED8 (zinc finger BED-type containing 8)
- TSEN2 (tRNA splicing endonuclease subunit 2)
- HPS6 (HPS6 biogenesis of lysosomal organelles complex 2 subunit 3)
- SUV39H2 (SUV39H2 histone lysine methyltransferase)
- JRKL (JRK like)
- ZNF239 (zinc finger protein 239)
- LRRC61 (leucine rich repeat containing 61)
- ZBTB24 (zinc finger and BTB domain containing 24)
- POP1 (POP1 ribonuclease P/MRP subunit)
- TBC1D31 (TBC1 domain family member 31)
- MKKS (MKKS centrosomal shuttling protein)
- LOC100287590
- MEIS1 (Meis homeobox 1)
- CHAC1 (ChaC glutathione specific gamma-glutamylcyclotransferase 1)
- LINC00339 (long independently transcribed non-coding RNA 339)
- ROBO1 (roundabout guidance receptor 1)
- THYN1 (thymocyte nuclear protein 1)
- WDR3 (WD repeat domain 3)
- AHNAK2 (AHNAK nucleoprotein 2)
- THNSL1 (threonine synthase like 1)
- CORO2A (coronin 2A)
- BRINP3 (BMP/retinoic acid inducible neural specific 3)
- ANKZF1 (ankyrin repeat and zinc finger peptidyl tRNA hydrolase 1)
- SACS (sacsin molecular chaperone)
- ZBTB3 (zinc finger and BTB domain containing 3)
- ADAT1 (adenosine deaminase tRNA specific 1)
- KRCC1 (lysine rich coiled-coil 1)
- FUT8 (fucosyltransferase 8)
- TRMT1L (tRNA methyltransferase 1L)
- RSAD1 (radical S-adenosyl methionine domain containing 1)
- PTCD2 (pentatricopeptide repeat domain 2)
- EGR3 (early growth response 3)
- PLEKHO1 (pleckstrin homology domain containing O1)
- RPP40 (ribonuclease P/MRP subunit p40)
- FANCF (FA complementation group F)
- GPR19 (G protein-coupled receptor 19)
- DET1 (DET1 partner of COP1 E3 ubiquitin ligase)
- POLR3B (RNA polymerase III subunit B)
- RDH14 (retinol dehydrogenase 14)
- GPALPP1 (GPALPP motifs containing 1)
- ERMAP (erythroblast membrane associated protein (Scianna blood group))
